CPC014 VCAP 24H-BRD-U73238814-10.0
Homo sapiens, Enrichr library LINCS L1000 Chem Pert

Set type: genes differentially expressed after treatment with a drug or compound
Resource: https://clue.io/

Up-regulated or higher (38):
- ALOX5AP (arachidonate 5-lipoxygenase activating protein)
- ANXA2P2 (annexin A2 pseudogene 2)
- APOE (apolipoprotein E)
- ARHGAP12 (Rho GTPase activating protein 12)
- ARHGEF3 (Rho guanine nucleotide exchange factor 3)
- ARID5B (AT-rich interaction domain 5B)
- ASGR1 (asialoglycoprotein receptor 1)
- ATP2A3 (ATPase sarcoplasmic/endoplasmic reticulum Ca2+ transporting 3)
- CAPN1 (calpain 1)
- CAPRIN1 (cell cycle associated protein 1)
- CCDC144A (coiled-coil domain containing 144A)
- CCNA2 (cyclin A2)
- CD80 (CD80 molecule)
- CDKN2D (cyclin dependent kinase inhibitor 2D)
- CIB2 (calcium and integrin binding family member 2)
- CLEC4A (C-type lectin domain family 4 member A)
- DACT1 (dishevelled binding antagonist of beta catenin 1)
- DNMT3L (DNA methyltransferase 3 like)
- ERLIN1 (ER lipid raft associated 1)
- ETV2 (ETS variant transcription factor 2)
- FERMT2 (FERM domain containing kindlin 2)
- GBE1 (1,4-alpha-glucan branching enzyme 1)
- GNAT1 (G protein subunit alpha transducin 1)
- GPER1 (G protein-coupled estrogen receptor 1)
- INF2 (inverted formin 2)
- ITGB5 (integrin subunit beta 5)
- MNAT1 (MNAT1 component of CDK activating kinase)
- MRM1 (mitochondrial rRNA methyltransferase 1)
- NCK2 (NCK adaptor protein 2)
- NPRL3 (NPR3 like, GATOR1 complex subunit)
- PKIG (cAMP-dependent protein kinase inhibitor gamma)
- PLS1 (plastin 1)
- PRDX3 (peroxiredoxin 3)
- PROS1 (protein S)
- SMARCA4 (SWI/SNF related BAF chromatin remodeling complex subunit ATPase 4)
- SOS2 (SOS Ras/Rho guanine nucleotide exchange factor 2)
- TUBB6 (tubulin beta 6 class V)
- UBOX5 (U-box domain containing 5)

Down-regulated or lower (51):
BCL7A, DCAKD, ZC2HC1C, GUCY1A2, HS6ST1, AMH, UBE3B, AMD1, CHMP6, SPTAN1, C19orf53, ZNHIT2, ADRB2, H2AC4, CD86, COX5B, CIAO3, HGF, H2AC6, AMBRA1, ANKRD36BP2, GABRG2, PTMA, BAHD1, APOA1,
EED, CNOT4, GRK3, FXYD7, ARL1, LAGE3, H2BC5, OXCT1, BCL6, ATP6V1D, C7, ITCH, PTPRC, CCDC81, ADSS2, ADGRE3, NR4A2, ADGRA2, RETREG1, IDS, TGFBR2, PIP4K2B, PRDM4, FOLH1, GFI1B,
C8orf44
